Organism: Homo sapiens
Source: Enrichr library LINCS L1000 Chem Pert Consensus Sigs
Set type: genes differentially expressed after treatment with a drug or compound
Resource: https://maayanlab.cloud/sigcom-lincs/#/Download

Up-regulated or higher (246):
ABAT, ABCD3, ACKR3, ACTA2, ACTG2, ADH5, AHCYL2, AKAP11, AKIP1, AKR1B10, ALDH1A1, ANKRD28, ANXA2, ANXA6, APLP2, APOBEC3B, AQP1, AQP3, ARHGAP12, ARL1, ATP10B, ATP10D, ATP6V1D, AZGP1, BAALC,
BAD, BRINP3, BSG, BTG2, BUB1, CAMK2N1, CAPZA1, CASP10, CAV1, CAV2, CCDC25, CCN1, CCN2, CCNG2, CD58, CDC25B, CDC42SE1, CDK14, CEACAM5, CEACAM7, CES2, CFH, CFTR, CHL1, CHMP5,
CHPT1, CIAO2B, CKB, CLCA2, CLCA4, CNOT4, COL15A1, COL1A1, COL1A2, COL21A1, COL3A1, COL7A1, COX6B1, CREB3L2, CROT, CSGALNACT1, CSTA, CTNNA1, CTSC, CTSS, CWH43, CYP26B1, DDX60, DHRS2, DIO2,
DIRAS3, DLK1, DMD, DNAJA3, DPP4, DPT, EGR1, EIF1AY, ENOPH1, ETHE1, EXT1, FABP7, FCGBP, FMO5, FNDC3A, FOXL2, GALNT7, GAP43, GAS1, GATM, GCNT3, GDE1, GLTP, GMNN, GNG12,
GPSM2, GRAMD1C, GSTP1, GTPBP8, HACD3, HDGFL3, HLF, HNMT, HOPX, HS2ST1, HSPA4L, IARS2, ID3, IFI27, IFI44L, IFI6, IFT57, IGF2BP3, IGSF3, IL10RB, IL13RA2, ITGA6, ITM2C, KAZN, KLHDC2,
KLHDC8A, KLK11, KRT13, KRT5, KYNU, LAMA2, LGALS1, LGALS3, LIMA1, LIMS1, LITAF, LMO4, LRRN3, LUM, LY6D, LYPLA1, MAOA, MAP7, MRPS28, MS4A12, MT1E, MUC4, MUC5B, MXI1, MYCBP,
NDFIP1, NDNF, NDP, NFATC3, NLGN4X, NNT, NRCAM, NTRK2, NUCKS1, NUP205, NUP37, NUPR1, OSR2, PARM1, PBX3, PEG10, PEX2, PFKM, PIGR, PIP, PIP5K1B, PLS3, POLR2I, PON3, PPFIBP2,
PPP1CB, PPP1CC, PRDX3, PRKD3, PTCH1, PTPN13, PTPRZ1, PTTG1, RADX, RAPGEF2, RCAN2, RCBTB2, RHOBTB3, ROBO1, RPIA, RPRD1A, S100A14, S100A7, SCG2, SDC2, SELENOP, SERPINB1, SERPINB3, SERPINB5, SIK1,
SKP1, SLC15A2, SLC18A2, SLC1A1, SLC26A2, SLC39A6, SMPDL3A, SNX7, SORD, SOSTDC1, SOWAHC, SPARCL1, SPG11, SPINK5, SPRR1B, SPTBN1, SSX1, STAP1, TAGLN, TFPI, TMEM100, TMEM106C, TMEM126B, TMPRSS2, TMT1A,
TNFSF10, TNKS, TPD52, TPM4, TSPAN12, TSPAN13, TSPAN6, TXNIP, UBA6, UBE2B, UFM1, VAMP8, VNN1, VWA8, WASHC4, WASL, WSB2, XPO7, YES1, YWHAE, ZNF750

Down-regulated or lower (249):
ACAT2, ACSL3, ACTN1, ADCY1, ADGRL4, ADIPOQ, AGO2, ALCAM, ANGPTL4, ANKRD11, ANPEP, ARHGEF2, AUTS2, AZU1, BAG3, BCL2A1, BCL6, BCR, BEX1, BHLHE41, BOP1, BRD4, CAMP, CBLB, CCDC92,
CCL19, CCL4, CD200, CD36, CD9, CDH5, CDH6, CDR2L, CEACAM8, CEMIP, CES1, CFB, CHD7, CHI3L1, CHMP4A, CHN2, CLC, CLEC11A, CLIC5, COL10A1, COL11A1, COMP, CTPS1, CTSG, CXCL12,
CXCL14, CYP1B1, DACH1, DDIT3, DDIT4, DEFA4, DEGS1, DENND4B, DGKZ, DHCR24, DHCR7, DIPK1A, DLC1, DPEP1, DPYSL4, ELOVL1, EML3, ENG, ENO1, ENO2, ENPEP, EPCAM, EPHB2, EPHX1, ERG,
EVA1B, EXOSC4, FABP4, FADS1, FADS2, FAM171A1, FAP, FASN, FCER1G, FKBP10, FLT1, FMO2, FNBP1L, FOXJ3, FPGS, FYB1, G0S2, GATA6, GCH1, GNAS, GSPT2, HBD, HCK, HLX, HMGA1,
HPCA, HSPA1A, HSPA6, ICAM1, ICAM2, IL2RG, INHBA, IPO13, ITGAM, ITGBL1, JMJD6, JUND, KANK1, KCNJ2, KLF2, KLK6, KRT18, LAMC2, LAMP5, LDOC1, LEF1, LGR5, LIF, LIPG, LONP2,
LOX, LPAR1, LRP8, LRRC32, LTBP3, LY6E, MAGED1, MAP1S, MAP7D1, MAST4, MDK, MEIS2, MFGE8, MICAL2, MMD, MNDA, MPO, MS4A3, MSLN, NCDN, NEO1, NETO2, NFKB2, NOP2, NOS3,
NOX4, NPY1R, NR2F6, NTS, NUP85, OLFM4, P3H1, PAK1, PAPSS2, PDGFC, PELO, PF4, PFKFB3, PHLDA1, PIEZO1, PIEZO2, PIR, PLA1A, PLAAT3, PLAUR, PLCB1, PLIN1, PLIN2, PLK2, PLN,
PLOD2, PLXND1, PNP, PPBP, PPP1R16B, PPP1R1A, PRAME, PRKAR2B, PRKCQ, PRR7, PTGIS, PTGS2, PTX3, RAMP3, RBP4, REG1A, REG1B, RELN, RGS4, RNASE3, RPS6KA2, RTN1, S100A8, S100P, SALL1,
SCD, SEMA3B, SERPINA1, SFRP1, SHB, SIRPA, SLA, SLC19A1, SLC29A2, SLC52A2, SLC5A6, SLC75A1, SLC7A11, SLCO4C1, SMAD6, SOX11, SPOCK1, SQLE, SRGN, STC1, STC2, STRA6, SULF1, SYT1, TAC1,
TACSTD2, TCN1, TEK, TFF1, TFF3, TFPI2, TGM2, THEM6, TIE1, TIMP3, TM4SF1, TNFRSF11B, TRAPPC6A, TRIM44, TSPYL5, UBQLN2, UCHL1, VCAM1, WT1, XBP1, ZBTB18, ZCCHC24, ZNF189, ZNF586

Set: Chlorcyclizine
